# Microglia (Type 2) Activation Gene Module From Cerebral Cortex PMID18849986

Organism: Mus musculus
Source: Enrichr library HDSigDB Mouse 2021
Set type: gene signatures collected for Huntington's disease research
Resource: https://www.hdinhd.org/

Genes (95):
Adm, Alox5, B2m, Bag3, Bcl6, C1qb, Calcoco2, Casp1, Ccr1, Cd163, Cd44, Cebpb, Cebpd, Cflar, Clic1, Col4a1, Col4a2, Cxcl3, Ddx21, Ddx60, Depp1, Desi1, Dtna, Eif4a1, Fabp5,
Fas, Fcer1g, Fpr1, Gadd45a, Gch1, Hamp2, Hck, Herc6, Hgf, Hilpda, Hspb1, Ifi44, Ifi44l, Ifit3, Ifitm1, Ifitm2, Il1rl1, Il6, Irf9, Isg15, Itih5, Lap3, Lgals3, Limk2, Lyn,
Macf1, Mapk1ip1l, Mapkapk2, Mcl1, Mx2, Myof, Nampt, Nfil3, Nfkbia, Nmi, Odc1, Parp12, Pdlim1, Phf11c, Piga, Plscr1, Prom1, Psmb9, Psme2, Pxdc1, Ralgds, Rgl1, Rhob, Serping1, Sfn,
Slc2a5, Slc39a14, Sod2, Sp110, Srgn, Stat1, Stat3, Tap2, Tgm2, Tiparp, Tmbim1, Tnfaip2, Tnfaip3, Tnfaip8, Tpst1, Vcam1, Ybx3, Ythdf1, Zc3hav1, Zmiz1

Study: PMID:18849986
